RS 67333
Homo sapiens, Harmonizome dataset DeepCoverMOA Drug Mechanisms of Action

Link: https://pubchem.ncbi.nlm.nih.gov/compound/183782
Set type: drug perturbation
Association: gene-small molecule associations by differential expression of gene following small molecule perturbation
Measurement: protein expression by mass spectrometry

High expression (100):
- OSBPL7 (oxysterol binding protein like 7)
- LTBP1 (latent transforming growth factor beta binding protein 1)
- CYBA (cytochrome b-245 alpha chain)
- TSPAN3 (tetraspanin 3)
- ABCA13 (ATP binding cassette subfamily A member 13)
- PCDH1 (protocadherin 1)
- RBM20 (RNA binding motif protein 20)
- LRP4 (LDL receptor related protein 4)
- CCDC112 (coiled-coil domain containing 112)
- EID2 (EP300 interacting inhibitor of differentiation 2)
- SEPTIN7 (septin 7)
- PFKFB4 (6-phosphofructo-2-kinase/fructose-2,6-biphosphatase 4)
- REEP1 (receptor accessory protein 1)
- DBI (diazepam binding inhibitor, acyl-CoA binding protein)
- CDK10 (cyclin dependent kinase 10)
- NDUFAB1 (NADH:ubiquinone oxidoreductase subunit AB1)
- CHDH (choline dehydrogenase)
- IL10RB (interleukin 10 receptor subunit beta)
- GLI2 (GLI family zinc finger 2)
- IFIH1 (interferon induced with helicase C domain 1)
- SELENBP1 (selenium binding protein 1)
- GSTO2 (glutathione S-transferase omega 2)
- CALM2 (calmodulin 2)
- TBC1D13 (TBC1 domain family member 13)
- FHOD3 (formin homology 2 domain containing 3)
- HAUS7 (HAUS augmin like complex subunit 7)
- EPB41L4B (erythrocyte membrane protein band 4.1 like 4B)
- TNNC2 (troponin C2, fast skeletal type)
- MYL3 (myosin light chain 3)
- HOXA10 (homeobox A10)
- POLR2J (RNA polymerase II subunit J)
- SERAC1 (serine active site containing 1)
- TIMM8B (translocase of inner mitochondrial membrane 8 homolog B)
- SOX4 (SRY-box transcription factor 4)
- ENPP5 (ectonucleotide pyrophosphatase/phosphodiesterase family member 5)
- ATP6V1F (ATPase H+ transporting V1 subunit F)
- CELSR3 (cadherin EGF LAG seven-pass G-type receptor 3)
- FGD1 (FYVE, RhoGEF and PH domain containing 1)
- SRI (sorcin)
- TRIM23 (tripartite motif containing 23)
- CEP44 (centrosomal protein 44)
- NUCB1 (nucleobindin 1)
- PROS1 (protein S)
- PLAUR (plasminogen activator, urokinase receptor)
- RPLP2 (ribosomal protein lateral stalk subunit P2)
- TPM4 (tropomyosin 4)
- RB1CC1 (RB1 inducible coiled-coil 1)
- GATC (glutamyl-tRNA amidotransferase subunit C)
- ALDH8A1 (aldehyde dehydrogenase 8 family member A1)
- B4GAT1 (beta-1,4-glucuronyltransferase 1)
- FDFT1 (farnesyl-diphosphate farnesyltransferase 1)
- COMMD8 (COMM domain containing 8)
- ATP5PF (ATP synthase peripheral stalk subunit F6)
- ELAPOR2 (endosome-lysosome associated apoptosis and autophagy regulator family member 2)
- NME3 (NME/NM23 nucleoside diphosphate kinase 3)
- GM2A (ganglioside GM2 activator)
- COMMD3 (COMM domain containing 3)
- TIMCC (TIM double twin CX3C motif chaperone)
- PTPRU (protein tyrosine phosphatase receptor type U)
- PCSK9 (proprotein convertase subtilisin/kexin type 9)
- COMMD6 (COMM domain containing 6)
- DESI1 (desumoylating isopeptidase 1)
- NOP10 (NOP10 ribonucleoprotein)
- HYPK (huntingtin interacting protein K)
- FOXP1 (forkhead box P1)
- BCAS2 (BCAS2 pre-mRNA processing factor)
- CHCHD4 (coiled-coil-helix-coiled-coil-helix domain containing 4)
- ZNF226 (zinc finger protein 226)
- UBE2L6 (ubiquitin conjugating enzyme E2 L6)
- UQCRH (ubiquinol-cytochrome c reductase hinge protein)
- DOHH (deoxyhypusine hydroxylase)
- MRC2 (mannose receptor C-type 2)
- PLOD2 (procollagen-lysine,2-oxoglutarate 5-dioxygenase 2)
- DCTPP1 (dCTP pyrophosphatase 1)
- LYPLA2 (lysophospholipase 2)
- ZCCHC24 (zinc finger CCHC-type containing 24)
- RNASEH2C (ribonuclease H2 subunit C)
- UBQLN1 (ubiquilin 1)
- KDM3A (lysine demethylase 3A)
- BICRA (BRD4 interacting chromatin remodeling complex associated protein)
- NARF (nuclear prelamin A recognition factor)
- HIF1A (hypoxia inducible factor 1 subunit alpha)
- SDCBP (syndecan binding protein)
- FAM241B (family with sequence similarity 241 member B)
- SGSM1 (small G protein signaling modulator 1)
- SGTB (small glutamine rich tetratricopeptide repeat co-chaperone beta)
- H1-4 (H1.4 linker histone, cluster member)
- LSM3 (LSM3 homolog, U6 small nuclear RNA and mRNA degradation associated)
- B2M (beta-2-microglobulin)
- ARL6IP6 (ARF like GTPase 6 interacting protein 6)
- PBLD (phenazine biosynthesis like protein domain containing)
- PJA2 (praja ring finger ubiquitin ligase 2)
- DCTN2 (dynactin subunit 2)
- SLC35A3 (solute carrier family 35 member A3)
- NQO2 (N-ribosyldihydronicotinamide:quinone dehydrogenase 2)
- BPTF (bromodomain PHD finger transcription factor)
- USP42 (ubiquitin specific peptidase 42)
- CCNDBP1 (cyclin D1 binding protein 1)
- ATP23 (ATP23 metallopeptidase and ATP synthase assembly factor homolog)
- ATP5F1D (ATP synthase F1 subunit delta)

Low expression (100):
KLHL23 RAB36 RETREG1 TRMT13 CNTRL ADAM22 FZD3 IL13RA1 C15orf61 TTLL4 SHANK3 PALB2 C1orf52 FN1 SLC38A7 CCDC150 ZNF548 IGFBP2 SEMA3C ACTB SH3YL1 PSEN2 VCF1 MYBPC1 MAX
ABTB1 JPT2 ACTBL2 PLEK WWC3 CRCP HSPA12B BCL3 TGFB1I1 NPHP3 CMTM4 CPLANE1 LRRFIP1 GJC1 NFE2L2 TMEM179B C2CD3 GALNT14 FAM107B NPDC1 BHLHA15 RAD51B SLC43A2 RAD52 KLHDC3
NAT9 EEF1A1 TESK1 PJA1 CCDC73 SLC38A10 ACTMAP OSTM1 PIGG SLC38A5 GHITM ERC2 SLC7A1 ZBTB38 CST6 NABP2 FBXL4 FMNL1 TSPYL4 CCN3 CCDC85B SLC39A3 ZNF114 WASHC4 ATP5IF1
ACVR1 CPEB4 PABPN1 SLC4A3 TSC22D2 F5 H2BC26 C6orf47 KDSR GPR180 ZFYVE27 PEG10 SDHAF4 NEK4 SMARCC2 DENND2D BCL2L12 TRIM7 MYO7B DSCAML1 CASP10 POLQ APOBEC3D JUN CMC2
